Gene set: ERLIN2
Species: Homo sapiens
Database: Harmonizome dataset CM4AI KOLF21J CRISPRi Gene Perturbation Atlas
Description: ER lipid raft associated 2. This gene encodes a member of the SPFH domain-containing family of lipid raft-associated proteins. The encoded protein is localized to lipid rafts of the endoplasmic reticulum and plays a critical role in inositol 1,4,5-trisphosphate (IP3) signaling by mediating ER-associated degradation of activated IP3 receptors. Mutations in this gene are a cause of spastic paraplegia-18 (SPG18). Alternatively spliced transcript variants encoding multiple isoforms have been observed for this gene. [provided by RefSeq, Feb 2012] (NCBI Entrez Gene Database, 11160)
Set type: gene perturbation
Association: gene-gene perturbation associations by differential expression of gene A following perturbation of gene B
Measurement: gene expression by RNA-seq

Increased expression (226):
CLDN9, LAPTM5, COL20A1, NOTO, ACTG2, BSND, SPINK6, UGT1A8, RIMBP2, TM4SF20, HLF, SIX6, SIX3, PCDHB11, PCDHA2, SLC35D3, CAPN14, ATP13A4, RS1, NTRK1, PIGZ, GJA4, GSTM5, GJA10, CDKN2B,
SFTPB, C3orf22, KCNE4, CPB1, MAGED4, OC90, NPIPA7, NPIPA8, MISP, HAS1, GFI1, GIMAP4, DAPP1, PAX8, CEP295NL, OPRL1, TNFSF18, TNFSF10, GPR26, TAL2, MYOM3, BFSP2, TMEM276-ZFTRAF1, SPATS1, TMOD4,
DDC, RPL10L, C3AR1, ZAR1, RD3, SPRR2F, TFF2, ANGPTL8, CFAP65, TOMT, FAM240A, CD8B2, GNG5B, H3C14, EZHIP, PEAK3, NFILZ, TAFA3, TBXT, PROX2, IFIT1B, ACSL5, SPDYC, KCNT1, PRRT1,
KLRF1, APOBEC1, GZMM, AWAT2, TLR2, LIX1, GSC, MS4A13, ALG10B, ASB4, MYEOV, C15orf62, GATA1, TUBA4B, IL16, TMEM119, ARHGAP15, SAMD11, OR8D4, PAGE2B, HHATL, CXCR4, CDHR5, MAP3K19, HPX,
LMOD2, LMOD3, MS4A7, DHH, EFCAB3, CDC20B, OR1B1, FOSB, GPR50, CYBB, BMX, DUSP26, GNA15, MR1, C18orf63, SLC22A24, P2RX2, KLHDC8A, PRSS37, IBSP, PSG9, NKX6-1, SERPINB5, OPN1MW, PPP1R27,
C10orf105, CDH17, BCL2A1, KLK11, FBXO47, KLK6, TF, ANKRD55, ANKRD53, SCNN1D, DMRT3, DMRT2, DRC7, MMRN1, SULT1C3, SP9, FRMPD2, IRX4, SHISA3, NMUR1, DDX53, BTBD19, CEACAM21, GALNT5, MS4A12,
HIGD1C, PASD1, IRX5, TRPM8, TTC36, GPBAR1, SLC39A12, NRGN, VTCN1, AHSG, FOXO1, BST1, DENND6B, TBCA, FAM194C, ATP1A4, LEKR1, MOAP1, MCRIP2, CXCR6, CES3, TTLL10, CHADL, PAQR9, CCDC50,
CIAO3, PTPN23, CERS5, BCAT1, FAM229A, EPAS1, ZXDC, RDH11, PGF, SUMF1, KRT86, IZUMO1, CCDC159, POLG2, DNAH5, ZAN, PRSS27, ATG4A, SLC13A5, RNMT, SHC2, PMPCB, CKS2, FOXL2, RFT1,
UBXN4, STX8, GLB1, ZNF862, RELCH, BMAL2, CHM, THBS1, S100A6, IARS2, TP53I11, ZNF225, KIF21A, FBXL13, MAL2, RIC8A, KPNA7, APLF, SLC12A2, HYDIN, ZNF174, CDC42SE1, MTMR10, GPR171, ZNF589,
DIP2B

Decreased expression (96):
- PRDM16 (PR/SET domain 16)
- SERPINE3 (serpin family E member 3)
- ATXN7L2 (ataxin 7 like 2)
- PCDHB9 (protocadherin beta 9)
- SACK1A (scaffolding CK1 anchoring protein A)
- SLC6A3 (solute carrier family 6 member 3)
- FRS3 (fibroblast growth factor receptor substrate 3)
- ZNF99 (zinc finger protein 99)
- G0S2 (G0/G1 switch 2)
- XCL1 (X-C motif chemokine ligand 1)
- CYP3A43 (cytochrome P450 family 3 subfamily A member 43)
- FAM221B (family with sequence similarity 221 member B)
- ITGB1BP2 (integrin subunit beta 1 binding protein 2)
- HLA-DPA1 (major histocompatibility complex, class II, DP alpha 1)
- GLIS1 (GLIS family zinc finger 1)
- NLRP10 (NLR family pyrin domain containing 10)
- VWC2L (von Willebrand factor C domain containing 2 like)
- CA9 (carbonic anhydrase 9)
- NUDT18 (nudix hydrolase 18)
- AMDHD1 (amidohydrolase domain containing 1)
- CPNE5 (copine 5)
- VAX2 (ventral anterior homeobox 2)
- DQX1 (DEAQ-box RNA dependent ATPase 1)
- EGR2 (early growth response 2)
- SPATA9 (spermatogenesis associated 9)
- RAG2 (recombination activating 2)
- EPHA3 (EPH receptor A3)
- CTSF (cathepsin F)
- PHF24 (PHD finger protein 24)
- LRRC8C-DT (LRRC8C divergent transcript)
- HPCA (hippocalcin)
- TMPRSS7 (transmembrane serine protease 7)
- EMP1 (epithelial membrane protein 1)
- LAIR1 (leukocyte associated immunoglobulin like receptor 1)
- CD52 (CD52 molecule)
- CKM (creatine kinase, M-type)
- GPR37L1 (G protein-coupled receptor 37 like 1)
- SPMIP9 (sperm microtubule inner protein 9)
- COL6A6 (collagen type VI alpha 6 chain)
- PEX12 (peroxisomal biogenesis factor 12)
- INSL3 (insulin like 3)
- PM20D1 (peptidase M20 domain containing 1)
- FAM50B (family with sequence similarity 50 member B)
- PIWIL4 (piwi like RNA-mediated gene silencing 4)
- INPP5J (inositol polyphosphate-5-phosphatase J)
- PTPRN (protein tyrosine phosphatase receptor type N)
- HDX (highly divergent homeobox)
- PPEF1 (protein phosphatase with EF-hand domain 1)
- OTOGL (otogelin like)
- ARSI (arylsulfatase family member I)
- GHRHR (growth hormone releasing hormone receptor)
- ARHGEF15 (Rho guanine nucleotide exchange factor 15)
- CD248 (CD248 molecule)
- ZBTB16 (zinc finger and BTB domain containing 16)
- BAIAP2L1 (BAR/IMD domain containing adaptor protein 2 like 1)
- TANC2 (tetratricopeptide repeat, ankyrin repeat and coiled-coil containing 2)
- RIPK1 (receptor interacting serine/threonine kinase 1)
- MKNK2 (MAPK interacting serine/threonine kinase 2)
- ERCC2 (ERCC excision repair 2, TFIIH core complex helicase subunit)
- MFSD6 (major facilitator superfamily domain containing 6)
- ZNF827 (zinc finger protein 827)
- GRIN2C (glutamate ionotropic receptor NMDA type subunit 2C)
- ADRA1D (adrenoceptor alpha 1D)
- MED19 (mediator complex subunit 19)
- KNSTRN (kinetochore localized astrin (SPAG5) binding protein)
- LRRC37A (leucine rich repeat containing 37A)
- SLC22A8 (solute carrier family 22 member 8)
- MFSD6L (major facilitator superfamily domain containing 6 like)
- EDARADD (EDAR associated via death domain)
- SLC16A11 (solute carrier family 16 member 11)
- UBE2H (ubiquitin conjugating enzyme E2 H)
- INKA1 (inka box actin regulator 1)
- SHPK (sedoheptulokinase)
- COMMD3 (COMM domain containing 3)
- KCTD8 (potassium channel tetramerization domain containing 8)
- SRF (serum response factor)
- KCNG1 (potassium voltage-gated channel modifier subfamily G member 1)
- ABI3BP (ABI family member 3 binding protein)
- WDR41 (WD repeat domain 41)
- ERO1B (endoplasmic reticulum oxidoreductase 1 beta)
- B4GALT2 (beta-1,4-galactosyltransferase 2)
- FAT2 (FAT atypical cadherin 2)
- TBX6 (T-box transcription factor 6)
- LRRC39 (leucine rich repeat containing 39)
- DCTPP1 (dCTP pyrophosphatase 1)
- ZCCHC14 (zinc finger CCHC-type containing 14)
- HAPLN3 (hyaluronan and proteoglycan link protein 3)
- RANBP17 (RAN binding protein 17)
- ZNFX1 (zinc finger NFX1-type containing 1)
- DDX11 (DEAD/H-box helicase 11)
- C8orf34 (chromosome 8 open reading frame 34)
- SGK2 (serum/glucocorticoid regulated kinase 2)
- MMP26 (matrix metallopeptidase 26)
- CARD11 (caspase recruitment domain family member 11)
- SGSM2 (small G protein signaling modulator 2)
- RSRC2 (arginine and serine rich coiled-coil 2)
